Organism: Homo sapiens
Source: Harmonizome dataset LINCS L1000 CMAP Signatures of Differentially Expressed Genes for Small Molecules
Set type: small molecule perturbation
Association: gene-small molecule associations by differential expression of gene following small molecule perturbation
Measurement: gene expression by L1000 assay

Increased expression (60):
TUSC3, GATA2, TRBC1, PRKCQ, ALDH6A1, RARRES1, SYNE2, MGP, SESN1, CCL5, ID2, CITED2, AP1S2, CSTA, ABCC4, SEPTIN6, RBCK1, ANXA5, PROM1, NXT2, MTMR11, PLA2G2A, CDKN1B, PLCB1, C1S,
COL3A1, H2BC8, FGG, GSTA1, CST3, VAV3, PDGFD, PLAGL1, TFPI, CBLB, VGLL4, HLA-DPB1, MAGEA3, PLAC8, SUV39H1, PLSCR4, POSTN, VLDLR, TSC22D3, FGB, DUSP1, CDKN2C, CXCL12, CD8A, KLF4,
HSD17B11, FOXN3, SELENOP, AKR1C3, TMT1A, SERPINA3, VCAN, SLC26A2, PIK3R1, 1060P11.3

Decreased expression (35):
ACTN1, BAG3, BCL2A1, CCL20, CCN1, CCND1, CHD7, CXCL1, CXCL8, DHCR24, DNAJA1, DUSP6, EGR3, ELK3, EPHA2, FOSL1, FRMD4B, HBEGF, HHEX, HMGCS1, IER3, IL1B, LGALS3BP, MAFF, MAT2A,
MICAL2, MSLN, NOP2, NTRK2, PARP2, PHLDA1, PHLDA2, SDC1, SLC20A1, SPR

Gene list: BRD-K52911425_GDC-0941_MCF10A_3_h_1.11_um
